# LTB4R

Organism: Homo sapiens
Source: Harmonizome dataset LINCS L1000 CMAP CRISPR Knockout Consensus Signatures
Set type: gene perturbation
Association: gene-gene associations by differential expression of gene A following perturbation of gene B
Measurement: gene expression by L1000 assay

leukotriene B4 receptor.  (NCBI Entrez Gene Database, 1241)

Increased expression (250):
PCNA, RPS4Y1, RARRES1, CYP1B1, CSGALNACT1, EIF1AY, KDM5D, GRB7, MMP7, DMTF1, BIRC3, CXCL1, BHLHE41, CIAPIN1, LCN2, SOX9, TGFBI, CSTA, FGF13, CYP4B1, SPOCK2, S100A9, FRZB, KYNU, TFPI2,
S100P, PLAU, JAG1, LGALS3, SRGN, QPCT, FABP4, PPP1R16B, DEGS1, ABCC4, FYB1, BID, ADIRF, AKAP12, CAMK2N1, DDX3Y, CITED2, TBC1D31, CLC, OPN3, MAF, MCAM, H2AC6, HCRT, SQOR,
HSPA1A, DUSP3, IL6R, MSMB, FOSB, UTP14A, ST6GAL1, AKR1C3, CCN2, GSN, CRYAB, RGCC, HSPH1, CRISP3, TPM2, TGFA, CDC42, YPEL5, MMP9, LTB, JCHAIN, ASAP1, S100A8, PTK2, CXCL8,
RASSF2, PDZK1IP1, XPNPEP1, FAM171A1, BAG3, FCGR3B, KCTD12, FGFR2, DDIT3, SLAMF7, ZBED2, NVL, POPDC3, AKR1C1, POLH, GALC, CHN1, SH3YL1, DHCR24, CA2, PRNP, MMD, DEFB1, PSPC1, GNPTAB,
MEF2C, FN1, CXCL5, LY75, TOB1, DAXX, PLPP1, CTSC, GAS6, ZMYM2, APOBEC3G, NR2F2, ALDH1A3, MLF1, SEMA3C, RGS2, CARMIL1, PUF60, TASP1, RUNX3, AKR1B10, GNG11, CTBP2, EMCN, FBXO21,
RGS1, SLC12A2, PHF20, TBL1XR1, TMEM230, ANXA3, RAB40B, INHBA, SCAF4, DNAJB4, SYBU, RNF19A, GPM6B, ATP6V1C1, STEAP1, IL7R, RSRP1, MKKS, DNAJC6, TGFBR2, MNDA, AKR1C2, NPTXR, PDK1, STK10,
TSPYL5, VAMP1, PTGER2, ZMYND8, TBX3, PIK3CD, CALCRL, KRT14, GALNT14, MAP4K4, KLF6, FTH1, HSPA4L, NEU1, RIN2, G0S2, CAV1, IL17RA, SHC1, PADI2, ASNS, ITM2C, LYZ, SLC6A15, HMGA1,
LANCL1, GABARAPL1, CD40, LPIN1, CHRDL1, MAVS, JADE1, GIMAP6, LITAF, MS4A3, TFRC, IRS2, SPINT2, ANOS1, UBQLN2, KRT81, URI1, PGAP3, PDK4, LIMK2, PIP, CTSW, ARFGEF1, AKAP9, CRK,
SST, SIK1, CNTN1, SLC38A6, TBC1D8, TAP1, WIPI1, KRT17, PGD, MOAP1, STOM, SPR, POLG2, PRKAG2, PDE1A, ERCC5, PTGES, CLIC5, MPHOSPH9, DERL1, TUBA1A, WT1, SEMA3A, SPARC, USP22,
MID1, CROCCP2, EPCAM, TCTA, TGFB2, PHTF1, C8orf33, SKIC8, IFNGR1, WDTC1, COL11A1, RETN, GZMK, NTRK2, RAB13, CAST, HSPA4, RNF167, NFIB, RRS1, SAT1, ZNF7, TNFSF14, CCND2, PTPRM

Decreased expression (249):
GNAS, HPGD, SELENOP, PEG3, DLK1, XIC, GCH1, MAGEA3, BEX1, FPGS, CDC20, MAGEA12, AZGP1, GSTA1, ALB, GRIA2, AGT, IMPA2, PITX3, DPYD, PODXL, SMC1A, HNMT, TIMM9, TMEM176A,
ALDH3A2, TAGLN2, POLE2, EMX2, ZIC1, MAP7, AHSG, ADGRE1, LGALS13, PLSCR4, MEX3D, SPRR1B, AUTS2, ATN1, CCNC, MSX1, PLEKHB1, FGFR3, PITX1, ABAT, APOB, RNF128, MAMLD1, MYO6, NDFIP1,
TMEM14A, BST2, TMEM158, MFAP2, ELOVL5, GPC3, TUBB4B, SOX11, PCP4, FOLR1, SCD5, MT1E, MTARC1, TDO2, ARHGEF12, IFITM3, COX17, SERPINI1, APOA2, P2RX4, MSRB1, RHOBTB3, ANO1, APOA1, POSTN,
ANXA10, ILK, CES1, SPRR3, COL3A1, CELP, HOXB2, PHYH, PHACTR2, ARID4A, DHRS2, TMEM176B, EPN2, TTR, THOC6, NR1H2, PHLPP1, SERPINB2, CALR, PWP1, ATP5F1D, TXNIP, AFP, PTTG1, PRKACA,
FAM3C, FBP1, PSG5, NPR3, HDDC2, GSTA4, VSNL1, APOH, DYNLL1, SIAH2, SLC47A1, NFASC, TLE5, LMO3, GATM, CCNB1, COL9A3, HSD17B6, GPR37, DDAH1, HMMR, MARCKSL1, PSMD10, PRDX2, PRMT1,
PHLDA1, MELK, ECM1, SPRR2B, CEMIP, PON3, PNMA2, UBA1, MOCOS, CYP2C9, NUP133, SLC29A1, RNPS1, RELB, APOC3, SERPIND1, IQGAP2, TMPRSS11E, TNFSF13, FMO5, HSPB7, CEP55, CLIC3, UBE2S, ACTC1,
MEN1, SPRR1A, HAS2, ANXA6, PCSK1N, ARL6IP1, KLHDC3, NES, RRAS2, APLP2, SLC39A6, EIF2S3, MPPED2, HNRNPL, TCL1A, PRDX3, EPB41L4B, PTGER3, HDAC6, YES1, EIF1AX, ENTPD3, SULT2A1, ELOB, REC8,
CHRNA3, PMEL, COX7A2, ABCC6, CD164, ABLIM1, PKM, CYP39A1, BMP7, ALDH1A2, TUBB3, MYO7A, HOXB6, GTPBP2, OAZ1, DPP4, ADSL, ACADVL, SLCO4A1, MSRB2, CAPN15, TYMP, MPST, ASGR2, PTPRG,
ECI1, TSPAN6, TCTN2, SERPINA4, SOX13, KIF20A, PTTG3P, KLF2, SPRY4, PTPRZ1, ISOC2, PAX6, PMM2, POLR3K, CGA, USP6NL, LRRC8D, SLC2A10, CRIP1, NUCB1, NDUFS6, KRAS, SLC25A6, MYCBP, MAPK6,
MS4A6A, F12, KCNMB1, SLC25A24, DIRAS3, CBS, SOD3, CST3, CD59, DMD, FLNB, ZDHHC11, CAPN6, GAL, CDC34, ATP5MG, UBL3, PPP2R1B, SPINK2, BSG, MTMR11, RAD23B, LRRC31, OPHN1

Link: https://ncbi.nlm.nih.gov/gene/1241
